Canonical Non-Canonical Roles Variant GSE94013 6
Homo sapiens, Enrichr library RNAseq Automatic GEO Signatures Human

Study: GSE94013
Set type: genes differentially expressed between conditions of a GEO RNA-seq study

Up-regulated or higher (250):
PABPC5, PDK4, FAM89B, H2AC6, ANKRD42, USP43, MT1E, H2BC5, TUBB4B, XPR1, H1-0, ASRGL1, BNIP3L, SLC66A3, ACSL3, ERRFI1, SEC24C, MAPKBP1, HBG2, UACA, PDIA4, H2AC11, CKB, CDKN2B, NEU1,
DCXR, CCNYL1, MICU2, DNAJC3, STK40, CPM, FASN, ABCD3, MICAL2, PNPLA8, NDRG1, KLF4, HTR7P1, MIDN, OCEL1, ARL6IP1, ZBTB16, IQUB, AKAP12, POLR2L, MAP1LC3B, ARHGAP26, MFSD6, H3-3B, IQCN,
RP11-745O10.4, ERN1, SRR, ABRACL, WDR7, KCTD21, MTM1, PFKFB2, LXN, PAG1, S100P, TOM1L2, SAT1, NT5DC3, RP11-10O17.1, AC136616.1, ZFP36, TMCC3, ODC1, NBL1, CYBA, CALM1, FZD5, NRBP1, TTC7A,
TCN2, EFR3B, TSC22D1, H4C8, H3C14, WIPI1, HERC3, SMURF1, IFNGR1, DNM3, FOXD4L1, TSPAN5, MORN3, H1-2, PEG10, AHNAK2, CRY1, UBE2D4, NEBL, WASHC4, SH3GL2, KIF3B, PER1, PNRC1, H2BC18,
LACTB, ABCC10, IRF7, TFAP2A, ZSWIM6, CHST2, ATOSA, KLF9, CDK2AP2, SLC25A44, NGFR, MTHFR, TAF9, ZC3H10, PI4K2A, APLP2, STEAP4, PDE3A, C1orf116, GLUD1, APMAP, MERTK, WFS1, CPEB4, GLUL,
H2BC8, P3H1, NAT1, ABHD2, HSP90B1, MYL12A, MCRIP1, RAB4A, CSRNP1, SPAG9, CIRBP, TP53INP2, FOXD4L5, TBC1D8, ADARB1, FKBP5, FYRD1, H2BC21, TLN2, KYAT3, SRD5A1, FOXD4, SPICE1, MT2A, SLAIN1,
SLC38A4, CDKN2D, GCDH, GADD45B, TRIM62, KPNA2, H2BC11, JUND, EEF1E1-BLOC1S5, CEMIP2, DNM1L, PINK1, AC006486.9, H2BC4, FTH1, KDM4B, RETSAT, TCAF2, ZNG1A, C2orf76, ALPK3, H4C14, ABCA5, KLHDC2, TSPYL2,
YPEL1, ARL3, PRMT2, CALCOCO1, SLC2A13, CREB3L2, DENND4A, CCDC186, EVI5, DNER, KIAA0513, H2AC19, LIFR, STPG4, ARL6, LRCH4, TPPP, EPHX2, RNF103, GNMT, CRB1, MRFAP1, TXNIP, B2M, H3C10,
NXF1, MAP7D1, CETN2, COTL1, HEXIM1, GLCE, TMEM132B, ARRDC4, DLX1, MKNK2, PYGB, CDKN1A, POLR2A, BAIAP3, SBNO1, KIDINS220, PITPNA, DYNLL2, VPS8, ATP1A1, FSCN1, FYN, WDR19, TAX1BP3, MT1X,
ARRDC3, H3C15, CLEC16A, TIPARP, FTL, WDR47, TUFT1, CADM1, EIF4EBP2, TPM1, MBOAT2, DHRS2, SLC38A2, LPAR3, KIF1A, FRYL, DBI, H1-5, CITED2, SH3PXD2B, STAT3, ATF3, PGC, H2BC16P, ATG4A

Down-regulated or lower (250):
A1CF ABLIM1 AC010091.1 ACP3 ACY1 ADGRB3 ADGRG1 AGBL5 AKR1C3 ALB ALDH1B1 ALPL ANK2 ANKRD13B AOX1 APBA2 ARHGEF40 ARL10 ASB9 ASIC1 AVPR1A B4GALNT4 BEND3 BEX1 BMP2
BTN3A2 C2CD2 C2orf72 CAB39L CACNA2D1 CBLN2 CBS CCDC106 CCDC86 CCKBR CD24 CD276 CDC42EP1 CDK2AP1 CGREF1 CHDH CHRM1 CHRNB2 CHST3 CLDN11 CLPP CLRN3 CMBL COL27A1 CPLX2
CPNE7 CRYBG1 CTPS2 CX3CL1 CXCL16 DBNDD1 DCTD DDC DDIT4L DDN DENND2B DGAT2 DMTN DNAAF5 DNAJC22 DNALI1 DNPH1 DTX3L DUSP9 EDN1 EMB ENTREP3 ESRRG EVPL F12
FABP5 FAM171A1 FAM216A FAR2 FBLIM1 FERMT1 FOLH1 GABRB2 GABRE GATA3 GJB1 GLYATL1 GNG4 GPC6 GPM6A GPR162 GPR27 GPR35 GRIN3A GSAP GTF3C6 HABP2 HGF HMGCS2 HNF1A
HNF4G HOMER3 HSD3B7 IFRD2 IGSF9 IRAK1 IRS1 ITPKB JADE2 KAT2A KCNJ3 KCNQ5 KCTD15 KLK2 LAMB1 LARGE2 LIF LINGO1 LITAF LPGAT1 MACROH2A2 MAPK13 MARVELD1 MAT1A MATK
MB MDFIC MEX3A MLLT6 MMP24 MOB3B MSI1 MTHFD1L MUC13 MYC MYD88 MYO1A NAALADL2 NABP2 NES NEURL1 NIPAL2 NME1 NOS3 NRP1 NRXN1 NSMAF NT5DC2 NUPR1 OAS3
P2RX5 PAK1 PARP14 PARP9 PAX5 PBLD PDE4D PFAS PHLDB2 PKN1 PKN3 PKP1 PON1 PON2 POU6F1 PPP1R14B PPP1R3B PPP1R9A PRAME PROS1 PTCHD1 PTPRB PYCR1 QSER1 RAD51D
RAI1 RAI14 RCN1 RERG RP11-407N17.3 RP11-568K15.1 SCAMP5 SCARA3 SCRN1 SERPINB6 SFXN4 SH2D4A SH3RF1 SLC12A8 SLC17A4 SLC18B1 SLC19A1 SLC1A1 SLC1A3 SLC25A43 SLC27A2 SLC29A1 SLC43A3 SLC7A2 SLITRK5
SLITRK6 SMAGP SNTB1 SORBS3 SPTBN2 SRC SRRM4 SSTR1 ST6GAL1 STC2 SYK SYTL5 TAP2 TFPI TFR2 TGIF2 THBS1 THRA TIMCC TLE2 TLE5 TMEFF2 TMEM123 TMEM144 TMEM184A
TMEM98 TMT1B TNC TNFSF15 TNNT1 TNS3 TPD52L1 TRIB1 TRIM14 TSPAN8 TSPO TSPOAP1 TYRO3 UBE2E1 VIL1 WNT10B WNT2 ZBED1 ZG16B ZNF358 ZNF385B ZNF532 ZNF618 ZNF704 ZP3
